Gene list: SIT1
Species: Homo sapiens
Database: Harmonizome dataset LINCS L1000 CMAP CRISPR Knockout Consensus Signatures
Description: signaling threshold regulating transmembrane adaptor 1.  (NCBI Entrez Gene Database, 27240)
Link: https://ncbi.nlm.nih.gov/gene/27240
Set type: gene perturbation
Association: gene-gene associations by differential expression of gene A following perturbation of gene B
Measurement: gene expression by L1000 assay

Increased expression (250):
GAPDH, KRT15, GLOD4, ADM, DSP, TM9SF3, IFI27, AKR1B10, KRT14, KRT5, AREG, PERP, LGALS4, EMP1, USP7, SYNGR3, CASP2, SERPINB5, APOD, LEF1, CNOT4, SERPINB2, EIF5B, KRT13, F2RL1,
AMDHD2, ATP1B3, CAMK2N1, HSPA1A, THBS2, CA12, EIF5A, SWAP70, KLF6, CCN2, CARMIL1, OPN3, SERINC5, TMEM176B, SNAI2, RBM34, MRPL18, HMGCS2, MARCKS, POLG2, SPINK1, CEACAM5, PALLD, CLEC3B, EIF2S3,
KRT23, OXTR, SERPING1, FGB, EGR1, KYNU, DYNLL1, PHLDA1, LAMB3, GPX2, MOB4, PABPC3, CYP1B1, KLF4, CEACAM7, AKR1C2, KRT6A, CRYBG1, MCL1, MUC5B, LAMTOR3, OSTF1, IER5, GSN, UGT2B28,
KRT6B, GLUL, PMAIP1, BEX1, MFSD1, SCD5, S100A10, INA, CDKN1A, JCHAIN, IGFBP5, CYP27B1, CST1, HSPH1, DNAJC6, AKR1C1, TXN, RTCA, ZFP36L2, RND3, MT1X, MYO1B, ISG20, ABCB1, HMOX1,
TAC1, C1S, TSC22D2, PI3, ITGA6, ATP6V1H, EDN1, RRAGC, POU2AF1, MCOLN1, CSTB, RGS16, L1CAM, MXRA5, CFD, MAP1LC3B, CLCA4, SS18, IGFBP6, MBD2, IFNGR1, COMP, SERPINE2, SAT1, DUSP11,
POLR2D, COL15A1, CLCA2, CORO1C, BCL10, TMEM176A, FOXD1, SERINC1, S100A7, LRRFIP1, FAU, SSBP1, CXCL5, CHEK2, UGT2B4, STMN2, TPD52, GEM, EIF6, DDX21, SEC62, ATP6V0E1, STC2, SCGB2A2, SATB2,
FHL2, OGA, CDK7, INHBA, RREB1, ROBO1, JMJD6, DUSP5, ALDH1A1, ATP6V1C1, AGPS, SRPX, FAM162A, TFF3, HEBP2, RPS4Y1, CEPT1, CES1, TCP1, COL14A1, UGT2B17, EFNA1, EXOSC7, CTSB, AEBP1,
GRB14, TIMP3, PAPSS1, NEDD9, KRT20, COX7A2, ANXA1, TAF9, PIGR, PRSS23, VPS4B, FTH1, BAZ1A, NPY1R, YBX1, FDX1, CMAHP, CDC123, PFDN2, SPRR3, TXNL1, FNDC3B, MYC, HK2, SELENOP,
MMP12, EIF4A2, BRD2, MGLL, PPA1, H2BC5, HSPA2, BTG1, EIF1AY, GPR137B, NAPG, C11orf58, MUC2, WAPL, TSG101, RGCC, GPRC5A, CCL20, AHNAK, NEU1, CPT1A, CDH17, CLTB, TBCA, CHPT1,
CES3, CPSF6, ITCH, S100P, FABP1, CRK, MFGE8, GM2A, SSR4, KRT81, NR0B1, MATN2, SPTBN1, CTSA, TRIM16, NFKBIA, WDR91, HSPA6, PIP4K2C, MMP1, CCL21, FGG, SNHG32, PTCH1, ZMAT3

Decreased expression (250):
PTK2, DNMT3A, AKR7A2, ZDHHC6, FASN, SLC2A4RG, CSRP3, DCXR, TIMM22, PRUNE2, CLGN, CPVL, TMSB15A, CDKN2C, DAPK1, SALL2, LYZ, CHI3L1, H1-0, ALDH6A1, AKR7A3, DNAJA3, P4HB, IDH2, GUCY1A1,
SNCA, CDC20, RNF144A, HPGD, NQO1, ACAT2, BIRC5, BIN1, CLEC7A, CPE, SUCLG2, SLC15A2, COL4A5, S100A12, SMARCA1, TPM4, H2AX, LRIG1, CXCL9, NELFB, TMEM164, TNNT1, ECHDC2, NIBAN1, KAT2B,
WT1, IFRD2, IL17RB, SPART, TRMT5, MICAL2, HOPX, HSDL2, GALNT6, MLPH, MNDA, LDLRAD4, IMPA2, FBP1, ARMCX1, ASF1B, RBL2, SUB1, TNFSF10, IRX5, HERC5, MTHFD1, LGALS1, MYBL1, TREM1,
PON2, PNMA2, CADPS2, ZBTB20, PKD2, TEAD4, QKI, FBN1, FADS1, BCHE, PRDX2, MXRA7, AURKB, TK1, SVIL, GIMAP4, GCHFR, KIF20A, CEP70, PROM1, ADRA2A, CRIP2, ERBB4, TNIK, ADGRL2,
BBOF1, FEN1, MS4A6A, DPYD, PFN2, FOXM1, LOX, SLC37A4, POLE2, MICALL1, RNASE1, SYNE1, PLS3, ASCL1, ANOS1, GSDME, ABHD17A, KAZN, PCP4, FTO, ARID4A, NME4, ADISSP, RAPSN, CETN2,
COX16, FCGR3B, CPA3, PRKCA, CDCA4, RXRA, MYO5C, EFNB2, XAF1, NQO2, CDC45, PKM, SORL1, KCTD14, ACADM, MYBL2, PROS1, ATP8A1, ANO10, UNC13B, P3H2, KLHDC3, PPP3CB, BST2, PRPF4,
PBX1, PLN, CA11, RPS6KC1, PLEK, RNASEH2A, NFATC3, PTPA, SPRY2, SAMD4A, RNASE2, B3GNT1, C1orf115, SETMAR, NR2F1, SLC44A4, LCP2, CITED2, GOLM1, NUSAP1, GARS1, IL2RB, ADGRF5, MLF2, KCNS3,
SELL, CAMP, RPS6KA2, MEIS2, MDFIC, CCNB2, IFT46, EPAS1, GUCY1B1, GTSE1, AP2M1, KIF18B, ANPEP, NREP, COL9A2, LRP2, ABCC4, EFHC2, SLC25A11, CROCCP2, GNAO1, LAPTM4B, SLC24A3, NDRG3, GMPR,
CCNF, NUP210, GPRASP1, GSTT2, PFKL, DAP, BANK1, ZNF106, LARS1, FOLH1B, USP48, ADCY2, SAMSN1, TROAP, FCGR2B, PIN1, HMGN2, RUSC1, WWTR1, CLEC4A, GAS1, SMYD3, RNF187, CST3, DCHS1,
SYNM, TGFB1, NPLOC4, MXI1, AZU1, TMEM106C, OIP5, ACTL6A, PSIP1, DCP2, CSTF2T, ST3GAL6, P2RY14, BTBD3, P2RY13, CTNNBIP1, CD300A, DTYMK, CHN2, DOCK4, FBN2, TCEAL2, PEPD, ZFP36L1, STUB1
